# trichostatin A-1951

Organism: Homo sapiens
Source: Harmonizome dataset CMAP Signatures of Differentially Expressed Genes for Small Molecules
Set type: small molecule perturbation
Association: gene-small molecule associations by differential expression of gene following small molecule perturbation
Measurement: gene expression by microarray

Increased expression (99):
- ABTB2 (ankyrin repeat and BTB domain containing 2)
- ADRB2 (adrenoceptor beta 2)
- AGTPBP1 (ATP/GTP binding carboxypeptidase 1)
- AHNAK2 (AHNAK nucleoprotein 2)
- AKAP13 (A-kinase anchoring protein 13)
- ALAS1 (5'-aminolevulinate synthase 1)
- AQP3 (aquaporin 3 (Gill blood group))
- ARL4C (ARF like GTPase 4C)
- AVPI1 (arginine vasopressin induced 1)
- BAIAP2 (BAR/IMD domain containing adaptor protein 2)
- BAMBI (BMP and activin membrane bound inhibitor)
- BCL6 (BCL6 transcription repressor)
- BMAL1 (basic helix-loop-helix ARNT like 1)
- C2CD2L (C2CD2 like)
- CCDC68 (coiled-coil domain containing 68)
- CCL20 (C-C motif chemokine ligand 20)
- CCN1 (cellular communication network factor 1)
- CCN2 (cellular communication network factor 2)
- CDC42EP3 (CDC42 effector protein 3)
- CDKN1A (cyclin dependent kinase inhibitor 1A)
- CHST2 (carbohydrate sulfotransferase 2)
- CRISPLD2 (cysteine rich secretory protein LCCL domain containing 2)
- CTH (cystathionine gamma-lyase)
- DAAM1 (dishevelled associated activator of morphogenesis 1)
- DHRS2 (dehydrogenase/reductase 2)
- DNAJC12 (DnaJ heat shock protein family (Hsp40) member C12)
- DOP1A (DOP1 leucine zipper like protein A)
- DUSP1 (dual specificity phosphatase 1)
- DUSP10 (dual specificity phosphatase 10)
- DUSP5 (dual specificity phosphatase 5)
- DUSP6 (dual specificity phosphatase 6)
- DYRK3 (dual specificity tyrosine phosphorylation regulated kinase 3)
- EFNB2 (ephrin B2)
- ELF3 (E74 like ETS transcription factor 3)
- EMP1 (epithelial membrane protein 1)
- ETV5 (ETS variant transcription factor 5)
- FABP4 (fatty acid binding protein 4)
- FBXO3 (F-box protein 3)
- FLRT3 (fibronectin leucine rich transmembrane protein 3)
- FYN (FYN proto-oncogene, Src family tyrosine kinase)
- GCDH (glutaryl-CoA dehydrogenase)
- GLRX (glutaredoxin)
- GPRC5A (G protein-coupled receptor class C group 5 member A)
- GTF2B (general transcription factor IIB)
- H1-0 (H1.0 linker histone)
- H1-10 (H1.10 linker histone)
- HADHA (hydroxyacyl-CoA dehydrogenase trifunctional multienzyme complex subunit alpha)
- HEY1 (hes related family bHLH transcription factor with YRPW motif 1)
- ID2 (inhibitor of DNA binding 2)
- INSIG1 (insulin induced gene 1)
- IRF6 (interferon regulatory factor 6)
- IRS2 (insulin receptor substrate 2)
- KDM4B (lysine demethylase 4B)
- KIAA0513 (KIAA0513)
- LAMP3 (lysosome associated membrane protein 3)
- LMCD1 (LIM and cysteine rich domains 1)
- LPIN1 (lipin 1)
- LRRC1 (leucine rich repeat containing 1)
- MAP2K3 (mitogen-activated protein kinase kinase 3)
- MEF2C (myocyte enhancer factor 2C)
- MMP1 (matrix metallopeptidase 1)
- MYBL1 (MYB proto-oncogene like 1)
- NEDD4L (NEDD4 like E3 ubiquitin protein ligase)
- NEDD9 (neural precursor cell expressed, developmentally down-regulated 9)
- NEU1 (neuraminidase 1)
- NFIL3 (nuclear factor, interleukin 3 regulated)
- OASL (2'-5'-oligoadenylate synthetase like)
- PAIP2B (poly(A) binding protein interacting protein 2B)
- PKP2 (plakophilin 2)
- PLSCR4 (phospholipid scramblase 4)
- PMAIP1 (phorbol-12-myristate-13-acetate-induced protein 1)
- PPL (periplakin)
- PRKCD (protein kinase C delta)
- PTGER4 (prostaglandin E receptor 4)
- RAB11FIP1 (RAB11 family interacting protein 1)
- RAB3A (RAB3A, member RAS oncogene family)
- RAB40B (RAB40B, member RAS oncogene family)
- RETREG1 (reticulophagy regulator 1)
- RGL1 (ral guanine nucleotide dissociation stimulator like 1)
- RGS4 (regulator of G protein signaling 4)
- RHOB (ras homolog family member B)
- RNF24 (ring finger protein 24)
- SDC4 (syndecan 4)
- SH3BP5 (SH3 domain binding protein 5)
- SH3GL3 (SH3 domain containing GRB2 like 3, endophilin A3)
- SLC25A44 (solute carrier family 25 member 44)
- SLC30A1 (solute carrier family 30 member 1)
- SMOX (spermine oxidase)
- SQLE (squalene epoxidase)
- STC1 (stanniocalcin 1)
- SYT1 (synaptotagmin 1)
- TAOK3 (TAO kinase 3)
- TBPL1 (TATA-box binding protein like 1)
- TPMT (thiopurine S-methyltransferase)
- TPST2 (tyrosylprotein sulfotransferase 2)
- TUBB2A (tubulin beta 2A class IIa)
- TUBB2B (tubulin beta 2B class IIb)
- TUFT1 (tuftelin 1)
- ZCCHC24 (zinc finger CCHC-type containing 24)

Decreased expression (99):
- ADNP (activity dependent neuroprotector homeobox)
- AKAP8 (A-kinase anchoring protein 8)
- AMIGO2 (adhesion molecule with Ig like domain 2)
- ANAPC10 (anaphase promoting complex subunit 10)
- ANKRD40 (ankyrin repeat domain 40)
- ATF1 (activating transcription factor 1)
- BCAR3 (BCAR3 adaptor protein, NSP family member)
- BCL7A (BAF chromatin remodeling complex subunit BCL7A)
- BMI1 (BMI1 proto-oncogene, polycomb ring finger)
- BPTF (bromodomain PHD finger transcription factor)
- BRIX1 (biogenesis of ribosomes BRX1)
- C2CD5 (C2 calcium dependent domain containing 5)
- CBR3 (carbonyl reductase 3)
- CCDC51 (coiled-coil domain containing 51)
- CCDC59 (coiled-coil domain containing 59)
- CDC7 (cell division cycle 7)
- CLCF1 (cardiotrophin like cytokine factor 1)
- CLPX (caseinolytic mitochondrial matrix peptidase chaperone subunit X)
- DBF4 (DBF4-CDC7 kinase regulatory subunit)
- DNAJC7 (DnaJ heat shock protein family (Hsp40) member C7)
- E2F8 (E2F transcription factor 8)
- FADD (Fas associated via death domain)
- FOSL1 (FOS like 1, AP-1 transcription factor subunit)
- FOXA1 (forkhead box A1)
- FPGS (folylpolyglutamate synthase)
- FST (follistatin)
- GIN1 (gypsy retrotransposon integrase 1)
- HAS2 (hyaluronan synthase 2)
- HMGA2 (high mobility group AT-hook 2)
- HMGB2 (high mobility group box 2)
- IL7R (interleukin 7 receptor)
- INHBB (inhibin subunit beta B)
- INTS14 (integrator complex subunit 14)
- KBTBD2 (kelch repeat and BTB domain containing 2)
- KEAP1 (kelch like ECH associated protein 1)
- KMT5B (lysine methyltransferase 5B)
- LANCL2 (LanC like glutathione S-transferase 2)
- LIF (LIF interleukin 6 family cytokine)
- LMNB1 (lamin B1)
- LPAR1 (lysophosphatidic acid receptor 1)
- LRIF1 (ligand dependent nuclear receptor interacting factor 1)
- LUC7L2 (LUC7 like 2, pre-mRNA splicing factor)
- MEPCE (methylphosphate capping enzyme)
- MOCOS (molybdenum cofactor sulfurase)
- MRPS2 (mitochondrial ribosomal protein S2)
- NCOA6 (nuclear receptor coactivator 6)
- NDC80 (NDC80 kinetochore complex component)
- NME6 (NME/NM23 nucleoside diphosphate kinase 6)
- NMI (N-myc and STAT interactor)
- NOL11 (nucleolar protein 11)
- NUP62 (nucleoporin 62)
- PCTP (phosphatidylcholine transfer protein)
- PEF1 (penta-EF-hand domain containing 1)
- PLAU (plasminogen activator, urokinase)
- PLK1 (polo like kinase 1)
- POGK (pogo transposable element derived with KRAB domain)
- PPAN (peter pan homolog)
- PPP1R8 (protein phosphatase 1 regulatory subunit 8)
- PPRC1 (PPARG related coactivator 1)
- PSMD7 (proteasome 26S subunit, non-ATPase 7)
- QTRT2 (queuine tRNA-ribosyltransferase accessory subunit 2)
- RASSF1 (Ras association domain family member 1)
- RBM22 (RNA binding motif protein 22)
- RBM23 (RNA binding motif protein 23)
- RBM39 (RNA binding motif protein 39)
- REPIN1 (replication initiator 1)
- RIN2 (Ras and Rab interactor 2)
- RPRD2 (regulation of nuclear pre-mRNA domain containing 2)
- RRS1 (regulator of ribosome synthesis 1)
- SCAF8 (SR-related CTD associated factor 8)
- SCO2 (synthesis of cytochrome C oxidase 2)
- SETD1B (SET domain containing 1B, histone lysine methyltransferase)
- SNUPN (snurportin 1)
- SPOP (speckle type BTB/POZ protein)
- SRSF4 (serine and arginine rich splicing factor 4)
- SUV39H1 (SUV39H1 histone lysine methyltransferase)
- TAF1A (TATA-box binding protein associated factor, RNA polymerase I subunit A)
- TCERG1 (transcription elongation regulator 1)
- TGFB1I1 (transforming growth factor beta 1 induced transcript 1)
- THUMPD1 (THUMP domain 1 NAT10 acetyltransferase adaptor)
- TMED1 (transmembrane p24 trafficking protein 1)
- TMEM168 (transmembrane protein 168)
- TMEM185B (transmembrane protein 185B)
- TNFRSF12A (TNF receptor superfamily member 12A)
- TRIM13 (tripartite motif containing 13)
- TRMT11 (tRNA methyltransferase 11)
- TSEN2 (tRNA splicing endonuclease subunit 2)
- UNC50 (unc-50 inner nuclear membrane RNA binding protein)
- USP16 (ubiquitin specific peptidase 16)
- VEGFC (vascular endothelial growth factor C)
- VPS72 (vacuolar protein sorting 72 homolog)
- XBP1 (X-box binding protein 1)
- YEATS2 (YEATS domain containing 2)
- ZBTB38 (zinc finger and BTB domain containing 38)
- ZC3H4 (zinc finger CCCH-type containing 4)
- ZNF165 (zinc finger protein 165)
- ZNF532 (zinc finger protein 532)
- ZNF672 (zinc finger protein 672)
- ZZZ3 (zinc finger ZZ-type containing 3)
